Pitavastatin (Calcium)_PANC-1
Homo sapiens, Harmonizome dataset Tahoe Therapeutics Tahoe 100M Perturbation Atlas

Pitavastatin (Calcium) perturbation in PANC-1 cell line (Tahoe Therapeutics)

Set type: drug perturbation
Association: gene-drug perturbation associations by differential expression of gene following drug perturbation
Measurement: gene expression by RNA-seq

Increased expression (100):
- TRIO (trio Rho guanine nucleotide exchange factor)
- KCNMA1 (potassium calcium-activated channel subfamily M alpha 1)
- SPAG9 (sperm associated antigen 9)
- ATXN1 (ataxin 1)
- FMNL2 (formin like 2)
- SOD2 (superoxide dismutase 2)
- DSCAM (DS cell adhesion molecule)
- ABTB2 (ankyrin repeat and BTB domain containing 2)
- MYH9 (myosin heavy chain 9)
- ARHGAP32 (Rho GTPase activating protein 32)
- EZR (ezrin)
- PTPRJ (protein tyrosine phosphatase receptor type J)
- ATP13A3 (ATPase 13A3)
- ADAM17 (ADAM metallopeptidase domain 17)
- AHNAK (AHNAK nucleoprotein)
- SMG1 (SMG1 nonsense mediated mRNA decay associated PI3K related kinase)
- USP12 (ubiquitin specific peptidase 12)
- DENND5A (DENN domain containing 5A)
- PLEC (plectin)
- MED13L (mediator complex subunit 13L)
- ESYT2 (extended synaptotagmin 2)
- AFDN (afadin, adherens junction formation factor)
- HSPA8 (heat shock protein family A (Hsp70) member 8)
- MBNL2 (muscleblind like splicing regulator 2)
- MACF1 (microtubule actin crosslinking factor 1)
- DPY19L1 (dpy-19 like C-mannosyltransferase 1)
- SLC5A3 (solute carrier family 5 member 3)
- DST (dystonin)
- LYST (lysosomal trafficking regulator)
- CD109 (CD109 molecule)
- AFAP1 (actin filament associated protein 1)
- DYNC1H1 (dynein cytoplasmic 1 heavy chain 1)
- IGF1R (insulin like growth factor 1 receptor)
- SPTBN1 (spectrin beta, non-erythrocytic 1)
- NCKAP1 (NCK associated protein 1)
- ABCC1 (ATP binding cassette subfamily C member 1 (ABCC1 blood group))
- TRPM7 (transient receptor potential cation channel subfamily M member 7)
- APP (amyloid beta precursor protein)
- KIF16B (kinesin family member 16B)
- YWHAQ (tyrosine 3-monooxygenase/tryptophan 5-monooxygenase activation protein theta)
- RNF213 (ring finger protein 213)
- SCD (stearoyl-CoA desaturase)
- USP9X (ubiquitin specific peptidase 9 X-linked)
- PATJ (PATJ crumbs cell polarity complex component)
- FNIP1 (folliculin interacting protein 1)
- TNIP1 (TNFAIP3 interacting protein 1)
- FRMD5 (FERM domain containing 5)
- CAMTA1 (calmodulin binding transcription activator 1)
- KLF6 (KLF transcription factor 6)
- RHOB (ras homolog family member B)
- KLF7 (KLF transcription factor 7)
- CLIP4 (CAP-Gly domain containing linker protein family member 4)
- SMAD3 (SMAD family member 3)
- TENT2 (terminal nucleotidyltransferase 2)
- PPP1R15A (protein phosphatase 1 regulatory subunit 15A)
- TFRC (transferrin receptor)
- ETS2 (ETS proto-oncogene 2, transcription factor)
- NR6A1 (nuclear receptor subfamily 6 group A member 1)
- RHBDD1 (rhomboid domain containing 1)
- ATP2B4 (ATPase plasma membrane Ca2+ transporting 4)
- ELOVL5 (ELOVL fatty acid elongase 5)
- ZCCHC7 (zinc finger CCHC-type containing 7)
- UBR2 (ubiquitin protein ligase E3 component n-recognin 2)
- TMEM123 (transmembrane protein 123)
- KDM6A (lysine demethylase 6A)
- ZDHHC14 (zDHHC palmitoyltransferase 14)
- ZNF460 (zinc finger protein 460)
- RPS6KA3 (ribosomal protein S6 kinase A3)
- DMTF1 (cyclin D binding myb like transcription factor 1)
- TAOK1 (TAO kinase 1)
- MAP3K4 (mitogen-activated protein kinase kinase kinase 4)
- HIVEP2 (HIVEP zinc finger 2)
- PICALM (phosphatidylinositol binding clathrin assembly protein)
- SPIRE1 (spire type actin nucleation factor 1)
- SUCO (SUN domain containing ossification factor)
- UBR4 (ubiquitin protein ligase E3 component n-recognin 4)
- MRTFA (myocardin related transcription factor A)
- MLLT10 (MLLT10 histone lysine methyltransferase DOT1L cofactor)
- PPARG (peroxisome proliferator activated receptor gamma)
- AHDC1 (AT-hook DNA binding motif containing 1)
- ANKRD10 (ankyrin repeat domain 10)
- RPL3 (ribosomal protein L3)
- ZNF516 (zinc finger protein 516)
- DNAJC13 (DnaJ heat shock protein family (Hsp40) member C13)
- CNOT1 (CCR4-NOT transcription complex subunit 1)
- ZFAND3 (zinc finger AN1-type containing 3)
- CACNA1D (calcium voltage-gated channel subunit alpha1 D)
- LRRC49 (leucine rich repeat containing 49)
- IRAK2 (interleukin 1 receptor associated kinase 2)
- GRB10 (growth factor receptor bound protein 10)
- PRKCA (protein kinase C alpha)
- KMT2C (lysine methyltransferase 2C)
- ZZEF1 (zinc finger ZZ-type and EF-hand domain containing 1)
- CALCOCO2 (calcium binding and coiled-coil domain 2)
- IBTK (inhibitor of Bruton tyrosine kinase)
- HSPA5 (heat shock protein family A (Hsp70) member 5)
- ITPR3 (inositol 1,4,5-trisphosphate receptor type 3)
- STRN3 (striatin 3)
- USP24 (ubiquitin specific peptidase 24)
- AKAP12 (A-kinase anchoring protein 12)

Decreased expression (100):
- RPS16 (ribosomal protein S16)
- GAPDH (glyceraldehyde-3-phosphate dehydrogenase)
- VIM (vimentin)
- MT2A (metallothionein 2A)
- PABPC1 (poly(A) binding protein cytoplasmic 1)
- RPLP1 (ribosomal protein lateral stalk subunit P1)
- TMSB10 (thymosin beta 10)
- RPLP2 (ribosomal protein lateral stalk subunit P2)
- VCL (vinculin)
- FBL (fibrillarin rRNA 2'-O-methyltransferase)
- RPL35A (ribosomal protein L35a)
- SERPINE1 (serpin family E member 1)
- SAMD4B (sterile alpha motif domain containing 4B)
- FTL (ferritin light chain)
- FOSL1 (FOS like 1, AP-1 transcription factor subunit)
- ACTG1 (actin gamma 1)
- RPLP0 (ribosomal protein lateral stalk subunit P0)
- RPS8 (ribosomal protein S8)
- RPS12 (ribosomal protein S12)
- ZFP36 (ZFP36 zinc finger CCCH-type)
- HSP90B1 (heat shock protein 90 beta family member 1)
- EIF1 (eukaryotic translation initiation factor 1)
- ACTN4 (actinin alpha 4)
- RPS3 (ribosomal protein S3)
- APLP2 (amyloid beta precursor like protein 2)
- TM4SF1 (transmembrane 4 L six family member 1)
- RPL11 (ribosomal protein L11)
- KTN1 (kinectin 1)
- PTMA (prothymosin alpha)
- HSP90AA1 (heat shock protein 90 alpha family class A member 1)
- TBC1D8 (TBC1 domain family member 8)
- YBX1 (Y-box binding protein 1)
- RPL28 (ribosomal protein L28)
- RPS19 (ribosomal protein S19)
- RPL12 (ribosomal protein L12)
- RPS6 (ribosomal protein S6)
- PITPNC1 (phosphatidylinositol transfer protein cytoplasmic 1)
- RPS25 (ribosomal protein S25)
- EIF3K (eukaryotic translation initiation factor 3 subunit K)
- B2M (beta-2-microglobulin)
- S100A6 (S100 calcium binding protein A6)
- RPS13 (ribosomal protein S13)
- RPL36A (ribosomal protein L36a)
- RPL37A (ribosomal protein L37a)
- ASPH (aspartate beta-hydroxylase)
- SEPTIN7 (septin 7)
- RPS5 (ribosomal protein S5)
- RBM25 (RNA binding motif protein 25)
- LOC102724023 (glutamine amidotransferase class 1 domain containing 3B)
- RPL27A (ribosomal protein L27a)
- LOC112694756 (uncharaterized LOC112694756)
- NAP1L1 (nucleosome assembly protein 1 like 1)
- RPS24 (ribosomal protein S24)
- SMYD3 (SET and MYND domain containing 3)
- THOC2 (THO complex subunit 2)
- KCNQ5 (potassium voltage-gated channel subfamily Q member 5)
- RTN4 (reticulon 4)
- LUC7L3 (LUC7 like 3 pre-mRNA splicing factor)
- TOP2A (DNA topoisomerase II alpha)
- ITGA2 (integrin subunit alpha 2)
- FHL2 (four and a half LIM domains 2)
- PHLDA1 (pleckstrin homology like domain family A member 1)
- MED29 (mediator complex subunit 29)
- RPL31 (ribosomal protein L31)
- PFN1 (profilin 1)
- EFNA5 (ephrin A5)
- RPL9 (ribosomal protein L9)
- SLC35F3 (solute carrier family 35 member F3)
- EGR1 (early growth response 1)
- RACK1 (receptor for activated C kinase 1)
- DSTN (destrin, actin depolymerizing factor)
- SMC4 (structural maintenance of chromosomes 4)
- IFITM3 (interferon induced transmembrane protein 3)
- RPS27A (ribosomal protein S27a)
- ITGB5 (integrin subunit beta 5)
- RPS23 (ribosomal protein S23)
- MKI67 (marker of proliferation Ki-67)
- CENPF (centromere protein F)
- ANGPTL4 (angiopoietin like 4)
- RPL26 (ribosomal protein L26)
- DEK (DEK proto-oncogene)
- RPL8 (ribosomal protein L8)
- GARS1 (glycyl-tRNA synthetase 1)
- MCL1 (MCL1 apoptosis regulator, BCL2 family member)
- EIF4G2 (eukaryotic translation initiation factor 4 gamma 2)
- RPS21 (ribosomal protein S21)
- ANXA2 (annexin A2)
- RPS17 (ribosomal protein S17)
- RPL23 (ribosomal protein L23)
- RPL37 (ribosomal protein L37)
- RPS14 (ribosomal protein S14)
- RPL32 (ribosomal protein L32)
- RPL38 (ribosomal protein L38)
- HMGA1 (high mobility group AT-hook 1)
- UACA (uveal autoantigen with coiled-coil domains and ankyrin repeats)
- CCDC88A (coiled-coil and HOOK domain protein 88A)
- CD44 (CD44 molecule (IN blood group))
- MCTP1 (multiple C2 and transmembrane domain containing 1)
- POLR2A (RNA polymerase II subunit A)
- CBX3 (chromobox 3)
